Silenced gene: METTL25
Species: Homo sapiens
Database: CM4AI KOLF21J CRISPRi Gene Perturbation Atlas, Harmonizome

Up-regulated genes (223):
TRIM31, TTC24, DIRAS3, HAPLN2, USP17L2, GALNTL5, TMEM156, KDM4A, CHP1, GRIN2D, DHRSX, ALOX5AP, CIB3, C21orf140, CD300LF, ACKR1, PTTG2, IMPG1, ST6GALNAC1, IGDCC3, NPSR1, BCL2L15, ANKRD61, DND1, SH2D1B,
VIT, SEMG1, CAPN14, IL36R, CFP, NPBWR1, UBTD2, TLX2, C2CD3, CIMAP1D, VAV1, CDH16, MYG1, PCDHGB3, HBA1, MAB21L3, LCNL1, DUOXA1, CYP7A1, PSMD10, SLC36A3, PROKR2, GPAT3, KLHL31, POFUT4,
WDR64, SLC25A43, PRR15L, C2orf78, CDKAL1, TLE6, CCR4, CUL5, CPN2, TPTE, HDGFL3, MED25, LURAP1L, GJB5, PLGLB2, CCDC190, SRGAP2B, CRISP1, PLA2G2A, LOC122319696, AP2A1, RNF19A, RSAD2, NOTUM, C1orf105,
NSMCE4A, ANKRD63, BTBD19, ABCA8, TLR8, GFI1B, AKNAD1, KLK12, TM4SF20, CTSE, PADI6, MUC7, TYR, H2AC13, SLC25A34, PLET1, SEMA3E, CERKL, OGG1, PDZRN4, PSMD13, MYCL, NMRK2, NOG, NXPH4,
SERPINA5, SIX1, OOSP3, CHAT, SYCP1, DBX2, ITGAX, WNT9B, OR51M1, CD79A, C3orf80, CYB561D2, KCNU1, TPPP, GCSAM, CASQ2, UBE2NL, CROCC2, XKR6, PAGE2B, TUBB8, ZNF648, XPNPEP2, NAP1L5, CXorf58,
GMFG, TBX3, ATP6AP1, MRPL30, BCL9, CCER1, SERPIND1, LGALS2, IL18R1, CIMIP7, TMEM278, DBH, APOBEC3A, PKDREJ, USH1G, REXO2, FBXO39, GPR85, PDCL2, RS1, FCGRT, MEIG1, COX8C, TMEM215, ACSM4,
TIMM17B, STAP1, KCNA2, SRMS, DEFB131B, MRC1, ITGA8, DISP3, GBP1, EBI3, PTPN7, GH2, SOST, BEND7, ZXDA, BBS12, CACNG1, SCGN, LRRC56, KIF12, ANTKMT, CYTH3, HTR1B, KLHL6, OR5V1,
TSPAN19, KIF1C, GRAPL, SAMD5, LMOD3, USP14, PRR29, DRC11L, SMIM40, FYB1, KIAA1755, CD68, DNTTIP2, PLAAT2, GP1BB, IL19, SLN, SLC12A5, CPA4, EIF4G3, ATP1A4, DNAAF6, TMEM217, ABCA9, F2,
DPPA3, PPP1R9A, MROH6, OSTN, GZMM, DOK5, CSF3R, SIRPB2, NR1H4, CIMIP4, TMEM129, MDFIC2, CGA, TRIML1, ABCA4, CIMIP2B, SCHIP1, CLCA4, RGPD4, NOTCH4, ZKSCAN8, APOL1, SPATA16
